# RPS12

Organism: Homo sapiens
Source: Harmonizome dataset CM4AI KOLF21J CRISPRi Gene Perturbation Atlas
Set type: gene perturbation
Association: gene-gene perturbation associations by differential expression of gene A following perturbation of gene B
Measurement: gene expression by RNA-seq

ribosomal protein S12. Ribosomes, the organelles that catalyze protein synthesis, consist of a small 40S subunit and a large 60S subunit. Together these subunits are composed of 4 RNA species and approximately 80 structurally distinct proteins. This gene encodes a ribosomal protein that is a component of the 40S subunit. The protein belongs to the S12E family of ribosomal proteins. It is located in the cytoplasm. Increased expression of this gene in colorectal cancers compared to matched normal colonic mucosa has been observed. As is typical for genes encoding ribosomal proteins, there are multiple processed pseudogenes of this gene dispersed through the genome. [provided by RefSeq, Jul 2008] (NCBI Entrez Gene Database, 6206)

Increased expression (292):
TRMT61A, ELMOD1, PI15, ZNF563, SLC4A9, CASP4, CCNB3, SH2D7, VSTM2A, GJB1, LMO1, LRRC52, PAX7, FETUB, ADAM33, GLYAT, HGD, ABCC9, BTN3A2, MAP3K7CL, NPAP1, SACK1A, FBXL8, PLXDC1, SPAM1,
PRICKLE4, NANOS2, NANOS3, TMEM176B, MUC1, HSD3B7, OLIG1, ZNF554, NPIPA5, SPINK13, TAS2R10, LGALS2, KISS1R, ETV2, UPP2, SLC10A5, PANO1, LXN, SMCO2, TSHR, NPIPA7, S100A2, C8orf74, FAM86B2, TAL2,
SLC23A3, ARSF, ARHGEF15, UNC45B, ZSCAN22, PARP10, KIAA2012, TTLL8, OCSTAMP, TMEM82, SCNN1G, LOC124900192, DNAAF1, FMO1, ANO3, NEURL1, TMEM40, SAG, LAMA4, ABCA8, GATA3, C4orf50, UGT2A1, PINLYP, ABHD15,
TCERG1L, CXCL13, FAM240C, KIF1C-AS1, DRC3, LOC124902436, LOC124902694, SPAAR, ACP7, MUCL3, CHCT1, SPACDR, SRPRA, MCHR2, ALX3, VCX3A, ATP2B3, C1QL2, PRB2, PCDHA1, TM6SF1, ZNF436, TMEM229B, PVRIG, TBX20,
RAET1E, SLC22A10, AKAP5, ZNF582, MAMSTR, CFHR4, GDA, C1orf87, GHRHR, TPTE, TFEB, TLR8, TLR2, GGACT, MSX1, CATSPER3, AXDND1, IL31RA, CCR6, PPP1R42, LTBP2, ENPP3, PRSS56, GP2, TNN,
LYG2, RESP18, ARR3, FAM222A, LRRIQ3, ERICH6B, SCX, KCNF1, CDH12, HSD17B1, FIBIN, OPRK1, SLC14A1, HTR2A, POU2AF1, NPIPB15, PCDHGB1, ITGBL1, MAGEA2B, GFI1B, MYF6, ABCG8, DNAJB13, RAB40A, SLC13A5,
OXGR1, C2CD4C, APBB1IP, ADGRD1, SOSTDC1, NCR1, MOK, MYH7B, MYLK2, CAPSL, GPRC6A, TM4SF19, WNT3, TTC29, DRC1, LRRC26, SDS, PLAC1, PCDH19, CNGB3, P2RX2, CATIP, SLC31A2, TBX1, SPEF1,
CFAP61, ZC3H12D, EPHA5, AMN, TPPP3, VWF, CFP, PPEF2, CBR3, NELL1, ART1, TMEM156, AGBL4, C10orf90, ASAH2, LCP1, CYP2C19, ANXA1, IFITM10, MMP11, EYA4, SSPN, PASD1, NLRP7, VWC2L,
OR51I2, LAG3, TMEM213, MMP12, PNMT, AMER2, LPAR5, DDX4, NTSR1, IFIH1, MAPK11, SLC24A4, SLC7A4, SP100, PRSS50, FAM13C, PROX1, C1orf56, KLHL26, ATP11B, VASH2, LDLRAP1, FBXO25, MCC, TBC1D16,
KCTD10, ZBTB40, RSKR, SLC22A4, GABRA1, CDK8, CBX4, DAAM2, STARD5, TMEM61, UBE2S, NPM3, ERVMER34-1, GTSE1, ACSS1, LHX6, FXYD3, TEKT2, ACTL6B, U2AF1L4, TIGD5, PPP2R1A, NXPE3, TSNAX, FBXL7,
TARBP2, SH2D3A, KPNA2, PHF19, CDK1, ODC1, JAG1, PPFIBP2, CLCC1, RNF25, STX18, GPN1, PLS3, PIM3, ACAD9, ZNF573, DGKB, TPRKB, CDKN3, SLC16A5, CSAD, FBXO2, PTPMT1, ODAD4, MAGED2,
MEF2D, ZNF667, U2AF1, C1QTNF4, MICALL2, TMEM121B, DEPDC7, MARCHF10, FAM241A, USP9X, AP1B1, ZDHHC18, TRIP6, AP1S2, NEDD4L, ZDHHC3, FAM89B

Decreased expression (164):
CFAP161, CIAO3, PTDSS2, ZNF878, PYY, STAMBPL1, H4C4, HPSE, NICN1, TAB3, HNRNPA1L2, GAL3ST4, KCNK2, DDTL, PLSCR2, CACNA1I, SMAD9, RGS11, ST3GAL5, SERF1B, C22orf23, AGBL1, AOX1, SLC44A4, JPH2,
TPPP, SGK2, ZNF256, TDRD7, RDH12, C1orf202, NAPSA, CCKBR, PYGO1, SLA, ABCC8, ZSWIM3, SLC71A2, CALCA, RHBDL1, SWSAP1, TIGD2, LRRC8E, CXXC4, NANOGP8, PEBP4, NEFM, NUDT4, COX16, SUSD3,
MRM2, CCDC71, GMPR, TMEM167B, SYBU, CNBD2, SH2D3C, PLEKHF1, ZNF761, CYB5R4, PHF21B, STYXL1, ENO4, ABTB2, DLC1, CDC23, CALM1, JAG2, SLC25A42, PRRT3, IQCE, ZNF77, GAS2L1, ZNF319, CCDC192,
ZNF18, ANO2, WNK2, UNC93B1, SPMIP5, MTMR8, SLC16A14, FBXO8, GPR82, CLPSL2, ANKLE2, FOXH1, RAB11FIP2, ARNT, CAND1, DNAH14, SHC3, ZNF235, ATG9A, RAPGEF6, EXOSC8, RFLNB, DHX8, HMGN4, MMP15,
MAST2, EIF2AK3, PI4KB, RAB12, DNPH1, STOX2, TPRA1, WDR76, CR1L, RRS1, SAMD12, SLC25A12, METAP1, NIT2, RAD17, CDC42EP3, SLC35D1, TCF15, PRSS23, IL7, LRGUK, USP30, WDR83, DNAJC10, MIER3,
NDST1, ZNF778, ERV3-1-ZNF117, ABCC1, ORC6, EXOSC1, C2orf76, CASK, PGM2L1, POLL, METTL16, TRIM39, LRRC20, COX11, HERC4, PREB, LIN52, KMT2B, MSI2, ZC3H12C, CREBZF, THBS4, CACUL1, UGT3A2, CGRRF1,
B4GALT7, TUBA4A, ABAT, JAZF1, SORBS1, ZNF783, H3C12, ZSCAN26, FASTKD3, SRC, DSP, HCCS, GPAM, WIPF2
